# CPC006 HCC515 6H-quinacrine dihydrochloride dihydrate-10.0

Organism: Homo sapiens
Source: Enrichr library LINCS L1000 Chem Pert
Set type: genes differentially expressed after treatment with a drug or compound
Resource: https://clue.io/

Up-regulated or higher (94):
TAF1A PRY RAB3GAP2 NPTN C2orf72 KCNK1 ISOC1 ATP8B2 DCHS2 COQ8A KRT10 REEP4 GPAA1 MFNG RIPOR1 HBB CEACAM6 CYB5B BCL6 CCT6A PPP1CA APRT ARHGAP35 LMX1B CCL17
IGFBP1 NPTX1 CCNA2 COL2A1 PTPRF CACNA1D TAF4 KAZN WASHC5 XK F10 IER3IP1 C2CD2L RARB CAPN10 HBS1L ARHGAP33 NOTCH1 LAP3 NR2F6 ETV2 ITGB4 PNLIPRP2 NFKBIA CA4
S100A13 PMPCA ITGB3 BDH2 ST3GAL6 CLCN7 RREB1 CCND3 PLCB3 WASHC4 AVEN TCF12 BTD CUL5 AICDA CACTIN ACKR4 PPP1R14D GYG2 ITGB5 KLHL26 EN1 KIF5C ACSL5 DLGAP2
BTBD7 NPEPL1 ARL4C ANKRD34C GTF2E2 DEFB4A ZMIZ1 IFT81 HHLA1 DGCR5 ZNF862 SPINK2 RAD50 CEP72 RPA1 BABAM2 HDAC6 PPP2R5B FOSL2

Down-regulated or lower (101):
- AAMDC (adipogenesis associated Mth938 domain containing)
- ABCF2 (ATP binding cassette subfamily F member 2)
- ACAA1 (acetyl-CoA acyltransferase 1)
- ACAA2 (acetyl-CoA acyltransferase 2)
- ADH5 (alcohol dehydrogenase 5 (class III), chi polypeptide)
- AMACR (alpha-methylacyl-CoA racemase)
- AP1M2 (adaptor related protein complex 1 subunit mu 2)
- APBB2 (amyloid beta precursor protein binding family B member 2)
- ARID5B (AT-rich interaction domain 5B)
- ASIC2 (acid sensing ion channel subunit 2)
- ATP2C1 (ATPase secretory pathway Ca2+ transporting 1)
- BCR (BCR activator of RhoGEF and GTPase)
- BNC2 (basonuclin zinc finger protein 2)
- BTBD8 (BTB domain containing 8)
- C3 (complement C3)
- CACNA1A (calcium voltage-gated channel subunit alpha1 A)
- CACNA1I (calcium voltage-gated channel subunit alpha1 I)
- CARMIL1 (capping protein regulator and myosin 1 linker 1)
- CASKIN2 (CASK interacting protein 2)
- CASP10 (caspase 10)
- CCR9 (C-C motif chemokine receptor 9)
- CDC42EP2 (CDC42 effector protein 2)
- CDH3 (cadherin 3)
- CDHR1 (cadherin related family member 1)
- CENPC (centromere protein C)
- CEP97 (centrosomal protein 97)
- CHD3 (chromodomain helicase DNA binding protein 3)
- CLN8 (CLN8 transmembrane ER and ERGIC protein)
- COPS2 (COP9 signalosome subunit 2)
- COPZ1 (coat protein complex I subunit zeta 1)
- CSTF2T (cleavage stimulation factor subunit 2 tau variant)
- CTF1 (cardiotrophin 1)
- CYB561 (cytochrome b561)
- CYLD (CYLD lysine 63 deubiquitinase)
- CYP39A1 (cytochrome P450 family 39 subfamily A member 1)
- CYTH1 (cytohesin 1)
- DCAF6 (DDB1 and CUL4 associated factor 6)
- DCUN1D4 (defective in cullin neddylation 1 domain containing 4)
- DENND2D (DENN domain containing 2D)
- DICER1 (dicer 1, ribonuclease III)
- DIP2C (DIP2 acetate--CoA ligase C (putative))
- EDA (ectodysplasin A)
- EGFR (epidermal growth factor receptor)
- EML3 (EMAP like 3)
- EPHA3 (EPH receptor A3)
- ERGIC3 (ERGIC and golgi 3)
- ESR1 (estrogen receptor 1)
- FAIM (Fas apoptotic inhibitory molecule)
- FBXO11 (F-box protein 11)
- FLJ42627 (uncharacterized LOC645644)
- FOXJ2 (forkhead box J2)
- HEMK1 (HemK methyltransferase 1, mitochondrial release factors N(5)-glutamine)
- HFE (homeostatic iron regulator)
- HINT1 (histidine triad nucleotide binding protein 1)
- HLTF (helicase like transcription factor)
- IGHM (immunoglobulin heavy constant mu)
- IL13RA1 (interleukin 13 receptor subunit alpha 1)
- ITFG2 (integrin alpha FG-GAP repeat containing 2)
- JADE2 (jade family PHD finger 2)
- KIF14 (kinesin family member 14)
- KNG1 (kininogen 1)
- KPNA6 (karyopherin subunit alpha 6)
- KXD1 (KxDL motif containing 1)
- MPC2 (mitochondrial pyruvate carrier 2)
- NRAS (NRAS proto-oncogene, GTPase)
- NUSAP1 (nucleolar and spindle associated protein 1)
- PGRMC1 (progesterone receptor membrane component 1)
- PHKB (phosphorylase kinase regulatory subunit beta)
- PIN1 (peptidylprolyl cis/trans isomerase, NIMA-interacting 1)
- PLEKHH3 (pleckstrin homology, MyTH4 and FERM domain containing H3)
- PSPH (phosphoserine phosphatase)
- RFC2 (replication factor C subunit 2)
- RGS10 (regulator of G protein signaling 10)
- RRN3 (RNA polymerase I transcription factor RRN3)
- SH3BP5 (SH3 domain binding protein 5)
- SLC19A4P (solute carrier family 19 member 4, pseudogene)
- SLF2 (SMC5/6 complex localization factor 2)
- SMNDC1 (survival motor neuron domain containing 1)
- ST7 (suppression of tumorigenicity 7)
- STAT5B (signal transducer and activator of transcription 5B)
- STUB1 (STIP1 homology and U-box containing protein 1)
- TCERG1 (transcription elongation regulator 1)
- TFAP2A (transcription factor AP-2 alpha)
- USP14 (ubiquitin specific peptidase 14)
- USP6NL (USP6 N-terminal like)
- YWHAB (tyrosine 3-monooxygenase/tryptophan 5-monooxygenase activation protein beta)
- ZNF586 (zinc finger protein 586)
- ZNF783 (zinc finger protein 783)
- ZNF839 (zinc finger protein 839)
- ZNF84 (zinc finger protein 84)
- ZNF93 (zinc finger protein 93)
- ZNHIT1 (zinc finger HIT-type containing 1)
- ZNHIT2 (zinc finger HIT-type containing 2)
- ZNRF4 (zinc and ring finger 4)
- ZP2 (zona pellucida glycoprotein 2)
- ZPBP (zona pellucida binding protein)
- ZRSR2 (zinc finger CCCH-type, RNA binding motif and serine/arginine rich 2)
- ZSCAN12 (zinc finger and SCAN domain containing 12)
- ZSCAN16 (zinc finger and SCAN domain containing 16)
- ZYX (zyxin)
- ZZEF1 (zinc finger ZZ-type and EF-hand domain containing 1)
